CPC006 MCF7 6H-ursolic acid-70.07
Homo sapiens, Enrichr library LINCS L1000 Chem Pert

Set type: genes differentially expressed after treatment with a drug or compound
Resource: https://clue.io/

Up-regulated or higher (43):
- ADH5 (alcohol dehydrogenase 5 (class III), chi polypeptide)
- AKAP13 (A-kinase anchoring protein 13)
- AMACR (alpha-methylacyl-CoA racemase)
- AP1S1 (adaptor related protein complex 1 subunit sigma 1)
- APEH (acylaminoacyl-peptide hydrolase)
- ARID4B (AT-rich interaction domain 4B)
- ARPC2 (actin related protein 2/3 complex subunit 2)
- BATF (basic leucine zipper ATF-like transcription factor)
- BHLHE40 (basic helix-loop-helix family member e40)
- CAPG (capping actin protein, gelsolin like)
- CARMIL1 (capping protein regulator and myosin 1 linker 1)
- CAV2 (caveolin 2)
- CCDC30 (coiled-coil domain containing 30)
- CDC20 (cell division cycle 20)
- CDC40 (cell division cycle 40)
- CEP68 (centrosomal protein 68)
- CEP76 (centrosomal protein 76)
- CHD8 (chromodomain helicase DNA binding protein 8)
- CLCNKB (chloride voltage-gated channel Kb)
- CLU (clusterin)
- CPD (carboxypeptidase D)
- DDX31 (DEAD-box helicase 31)
- DICER1 (dicer 1, ribonuclease III)
- DSG2 (desmoglein 2)
- DTNA (dystrobrevin alpha)
- ENDOU (endonuclease, poly(U) specific)
- ENSA (endosulfine alpha)
- FRMPD1 (FERM and PDZ domain containing 1)
- HAVCR1 (hepatitis A virus cellular receptor 1)
- HTR5A (5-hydroxytryptamine receptor 5A)
- ITCH (itchy E3 ubiquitin protein ligase)
- MEAK7 (MTOR associated protein MEAK7)
- MIA2 (MIA SH3 domain ER export factor 2)
- MPZL1 (myelin protein zero like 1)
- NAXD (NAD(P)HX dehydratase)
- NOTCH1 (notch receptor 1)
- NPM1 (nucleophosmin 1)
- NPR1 (natriuretic peptide receptor 1)
- OGFRL1 (opioid growth factor receptor like 1)
- PRPF18 (pre-mRNA processing factor 18)
- SMNDC1 (survival motor neuron domain containing 1)
- SORBS3 (sorbin and SH3 domain containing 3)
- TDRD3 (tudor domain containing 3)

Down-regulated or lower (13):
- BABAM2 (BRISC and BRCA1 A complex member 2)
- ABCD1 (ATP binding cassette subfamily D member 1)
- GORASP2 (golgi reassembly stacking protein 2)
- AGL (amylo-alpha-1,6-glucosidase and 4-alpha-glucanotransferase)
- APOC4 (apolipoprotein C4)
- CXCR3 (C-X-C motif chemokine receptor 3)
- BBX (BBX high mobility group box domain containing)
- BCAT1 (branched chain amino acid transaminase 1)
- ASGR2 (asialoglycoprotein receptor 2)
- DDX27 (DEAD-box helicase 27)
- SLC25A16 (solute carrier family 25 member 16)
- ELOC (elongin C)
- ICAM3 (intercellular adhesion molecule 3)
